Set: CPC006 HCC515 24H-tpl2-40.0
Species: Homo sapiens
Database: Enrichr library LINCS L1000 Chem Pert
Set type: genes differentially expressed after treatment with a drug or compound
Resource: https://clue.io/

Up-regulated or higher (16):
- WIPF2 (WAS/WASL interacting protein family member 2)
- GRM4 (glutamate metabotropic receptor 4)
- MYLK (myosin light chain kinase)
- AMDHD2 (amidohydrolase domain containing 2)
- EDA (ectodysplasin A)
- EHD2 (EH domain containing 2)
- P2RY13 (purinergic receptor P2Y13)
- EPS15 (epidermal growth factor receptor pathway substrate 15)
- NFATC4 (nuclear factor of activated T cells 4)
- NRTN (neurturin)
- GNL3L (G protein nucleolar 3 like)
- NRSN2 (neurensin 2)
- TRIM13 (tripartite motif containing 13)
- CAPN6 (calpain 6)
- MOG (myelin oligodendrocyte glycoprotein)
- ETF1 (eukaryotic translation termination factor 1)

Down-regulated or lower (22):
AKT1 AURKA BCAR3 CA4 CDKN2D CYLD DDX60 GRN H2BC8 IL13RA1 KCNJ12 LOX PODNL1 RAB11FIP2 RAB3GAP2 RHOV RPA1 SH3BP5 TFAP2A WNT7A WSB2 YRDC
